Organism: Homo sapiens
Source: Enrichr library L1000 Kinase and GPCR Perturbations
Set type: genes differentially expressed after knockdown, knockout, mutation or overexpression of the named gene
Resource: https://clue.io/

Up-regulated or higher (300):
KIAA0087, ZNF355P, OR7A17, TPT1, CTCF, PIK3R4, MCF2L2, DDX4, KSR1, KRTAP9-9, CELF3, ADAM20, DFFB, KLHL9, RAVER2, LRP2BP, CCT8L2, ABCB9, LETM1, RPS6, GP5, SLC4A5, SUV39H2, CDX2, HNRNPA3P1,
PAPOLG, ARHGAP24, N4BP2L2-IT2, SYCE1L, TAS2R16, LARP7, RTF1, AVPR1A, SLC5A12, DOCK5, ITGA10, CCDC144A, KCNIP2, HOXA2, RPS7, WDR76, GABRR1, B9D2, TRAM2, LAMA1, TAF6L, ZBTB39, CRYBA1, SSH1, PAQR4,
SLC6A2, LIM2, ZHX3, HOXD9, CAPN6, SIPA1L3, IFNA2, SOCS7, SCAND2P, LY6G6E, RPS4X, SCGB1D2, PLA2R1, CFAP410, VENTXP1, PRX, LINC00474, BBS10, RPS29, CACNA1E, TTC31, CFAP68, CHRNB3, HNRNPU, AKIRIN2-AS1,
TMC7, TRIM46, NAGLU, ZBTB33, EAPP, CDC20, SLCO1A2, NTSR1, MKS1, KERA, TFCP2, CLTC, SLC22A6, DAB1, ZNF510, ABCC5, CHN2, HUWE1, LY9, ELOA2, MROH9, ATP1B4, INTS9, SLC12A3, OR11A1,
C2CD5, MYBBP1A, TUSC2, MOCS3, RXRB, LPAR4, F2RL2, FUT9, ARSB, MPIG6B, EXTL1, ABCD2, NCLN, ZNF224, ANKRD36BP2, USH2A, NYX, HES2, RRAGB, PDC, TIMP1, CCDC33, KRT19P2, FUT7, HIF3A,
ZNF556, ATP10A, SNX1, NRG2, STARD8, CES1, VPS53, UBE3B, TAS2R4, PZP, ACOXL, KRT35, DDO, SLC16A10, BPESC1, TRPC7, TAOK2, SEPTIN4, SARDH, ADGB, NFKB2, C5AR2, PDIA2, AAAS, ITGB3,
WDR25, GABRA6, PSMD4, RPL24, ZNF286A, SPO11, NSUN7, KLHDC4, SLIT1, PRKDC, RPL13A, CENPC, IL17B, CFAP46, RPL9, ZNF460, TEP1, FAM13C, BTN2A3P, NBR2, TTTY2, HFE, MCPH1, MARCHF8, NKX2-5,
GPR32, CYP2C19, SIK2, TBX4, TMPRSS5, RPS20, PDZD7, NUP54, SH3TC2, MIR600HG, CABP5, NIPAL3, SLC25A6, PCDHB11, CCDC121, OR10H2, LOC100505960, TMEM209, COL19A1, ATAD5, SNAP25, RAD17, ACTB, KPLCE, LINC00588,
SLC2A4, IL12A, SLC25A31, MORC1, TNKS, TAF4, LOC257152, ASMT, PSD, PBXIP1, SETD1A, MED13L, DNAI2, ANGEL1, RXFP3, SP2, L3MBTL1, SFSWAP, SLC68A1, MAGEB4, LOC399904, COLQ, SLC2A11, OSBPL7, GID8,
ULK4, EXOC6B, NUDT7, RPS19, LGALS4, TCL6, FAM224A, LAS1L, SPATA1, CCNK, SELL, CASP10, FCGR1A, RPS10, RORB, ZXDB, NSD3, FBXO4, LDHAL6B, GPR135, NEU2, MDM2, TTC12, CDKAL1, IQCC,
TBC1D22B, HMGN5, EEF1G, AANAT, ACOT11, TTC38, POU6F1, TRPV5, ADRA1A, SOX1, OR3A2, GFM1, ZBTB40, HRH4, ACSL6, LINC00837, IFT38, KNL1, RTEL1, RPL39L, A4GNT, VPS41, EEF1A1, CNNM2, EWSR1,
STK11, PYGO1, SLC4A10, STAMBPL1, ADARB1, LCOR, KCNC2, TFIP11, GNL3L, CBR3, SLC7A10, CEP97, GABRG3, ATP6AP2, GPR162, MKRN3, PATZ1, ASIC2, SDC1, ST8SIA4, TNN, CRX, AGFG2, ANO2, IVD

Down-regulated or lower (300):
PSG11, DLK2, HERC4, DYNC2I1, RAB27B, POPDC2, RHOG, GPR107, IPO9, S100A5, SMAD5-AS1, ARC, CFP, NUP205, TPI1, ORC5, PHF2, ABO, MRPL12, BID, CACNG1, DAP3, CLK3, HUS1, PADI4,
TES, PHTF2, TBL2, TP53AIP1, ZP2, ONECUT1, KMT2D, MASP1, S1PR2, C22orf46P, PLK3, KIAA0485, CNOT4, MDH2, RHO, H1-1, NPFF, KLRC4, OTUD7B, RPS3A, PRY, TSSK1B, GMIP, ZNF205-AS1, RPL10,
CHD5, SPDEF, PRKX, NCKIPSD, TULP2, S100A6, USP29, SYDE1, ST20, HOXD13, CT62, DRD2, THAP4, EFR3B, MYO19, CRHR2, KXD1, CRYGC, FBXO40, FLT3LG, RPS28, MYL12A, CDC14A, VPS4A, CCDC30,
SPATA31C2, DLGAP4, AP4S1, PDE6G, IL22, MYO9B, PRMT2IP, MTNR1B, ZNF408, NPTX2, PLEKHO2, LILRA1, NUP85, KTN1, PRR34, MCM3AP-AS1, CLSPN, NRXN1, NPY2R, FGF23, GUCY1A2, MTSS2, NFRKB, FSTL4, MYBPC3,
RPL23A, TEX13A, APAF1, FAM131B, PSG1, EIF2B3, YJU2B, GFRA2, SAP30L-AS1, KLF12, ZNF467, LSM5, SMURF1, GGA3, ERC2-IT1, GMEB1, FGF6, USP22, N4BP3, FHOD1, PLCB2, PLA2G2E, MAN1A2, PPP4R2, FAM153A,
CD5L, TEX28, TCP10L, LOC729799, ANGPTL3, CLCF1, FBXO24, TNFSF8, CCDC40, OCM2, CST8, MCFD2, ACRV1, GALR1, PHF20, CSF2, KBTBD2, PDHA2, OR10J1, KLHL35, SNN, S100G, EPS15L1, TCP10L3, EGR4,
KIR2DL1, BICD2, INSL6, HABP4, UBXN1, AIRE, LMF2, PHLDB1, DKFZP434A062, LOC100131510, DESI1, SUMO4, RECQL5, EPHA1, ZNF609, FBXL18, RPL7, NECTIN1, TBC1D2B, PIWIL2, STRADA, GJA8, CYLD, NAALADL1, INO80D,
RPS18, CPVL, PRAMEF12, AKAP5, CYP2A7P1, PAX3, RASSF7, HIVEP3, ZNF614, SCN10A, DLGAP1, MSX2, RREB1, LOC100507164, RO60, LINC03124, TNNI3K, RPS23, MADD, LOC100287483, GSTCD, OCRL, NPAS1, LYZL6, ANGPT4,
BAIAP2, JMJD6, RPS15A, SPAM1, TBX2, TPSG1, MASP2, CRYGA, FAM66D, MIA2, ZNF324, TTC21B, PRAMEF10, TIMM9, NR6A1, LMTK2, TUB, NDST2, GJB3, TLR8, LIPC, PTPN21, TAAR5, CHPF2, RPS15,
GABRA3, FFAR2, ELL, MINDY2, SMIM14, SIN3B, WNT8B, ALOXE3, VPS37A, LRRC42, H2AP, ADAM8, PRAMEF11, ZNF280B, SMG6, HTR5A, CD40LG, PHOX2A, METTL9, SLC12A4, CT55, PSMC3IP, POM121L2, KCNC3, ZNF384,
SRPK2, CASC3, CAST, MBOAT7, AVPR1B, SLCO1B1, SCN8A, PMS2P4, SLC17A2, AAK1, NOS1, F13B, NGB, CBL, LRP10, CHRNA4, FRMD8, DHODH, PYCR1, PTPRJ, RHBDF2, PTPN9, SOS2, C19orf73, SLC15A1,
FH, MC3R, GNAI3, BICRA, PHYHIP, TFDP3, SYNGR1, LOC400084, TRADD, MUS81, FETUB, HLA-DRB4, MTHFR, GAD2, RPL39, CCL20, FAABTP, TDRD1, TNFSF11, MAPK8IP1, LPAL2, MARK4, PRELID3A, MIP, DDAH1

Set: TLK2 knockdown 96h HT29
